Organism: Homo sapiens
Source: Enrichr library LINCS L1000 Chem Pert
Set type: genes differentially expressed after treatment with a drug or compound
Resource: https://clue.io/

Up-regulated or higher (28):
ACTL8 AKAP13 AKT1 APOE BABAM2 BLOC1S1 BNC2 BUB1 CA5BP1 CANT1 CASKIN2 CCDC144A CDKN2A CDKN2D CEP164 CLDN18 DDX3X EHD1 GTF2E2 H3C8 HESX1 ITCH MAP4K5 PAK4 PRKCQ
STK10 SYNE2 TDRD3

Down-regulated or lower (9):
ZNF83, MRPL24, DMWD, DAXX, TSPAN4, PLK1, ARHGAP25, MARS1, ADARB1

Gene list: CPC006 VCAP 24H-nicardipine hydrochloride-10.0
